Gene set: GSE220287_0_v_1_mef2d_mouse
Species: Mus musculus (genes given as human orthologs)
Database: Harmonizome dataset RummaGEO Gene Perturbation Signatures
Description: control non tfh bio rep stimulation np ova immunization cell subset pd1 cxcr5 empty rv otii tcrtg cd4 cells vs mef2d rv non tfh bio rep overexpression stimulation np ova immunization cell subset pd1 cxcr5 otii tcrtg cd4 cells (RummaGEO, )
Study: GSE220287
Link: https://rummageo.com/term-search?q=GSE220287
Set type: gene perturbation
Association: gene-gene perturbation associations by differential expression of genes across RNA-seq samples from NCBI GEO
Measurement: gene expression by RNA-seq

Increased expression (19):
MAPKAPK2, RGS10, PLA1A, PTPN5, KLHDC2, CACNA1D, TRPM1, TNFSF4, PRDX5, DPT, ALOX5AP, TTC23, SLC7A7, CD96, FAM3C, TMBIM1, TMEM243, TRPC3, SCGN

Decreased expression (10):
- ALPK2 (alpha kinase 2)
- PLEKHF1 (pleckstrin homology and FYVE domain containing 1)
- AMT (aminomethyltransferase)
- PLA2G4C (phospholipase A2 group IVC)
- TUBB3 (tubulin beta 3 class III)
- MSN (moesin)
- THEMIS (thymocyte selection associated)
- ANG (angiogenin)
- CCT6B (chaperonin containing TCP1 subunit 6B)
- DENND2D (DENN domain containing 2D)
